Gene set: PTK7 knockdown 96h HCC515
Species: Homo sapiens
Database: Enrichr library L1000 Kinase and GPCR Perturbations
Set type: genes differentially expressed after knockdown, knockout, mutation or overexpression of the named gene
Resource: https://clue.io/

Up-regulated or higher (300):
ABCC5, ABCC9, ACD, ACOT9, ACSM5, ADAM10, ADAM22, ADAMTS9, AQP3, ARHGEF38, ARID3A, ARL6IP1, ATF7, ATP5F1A, ATRN, AURKA, B4GALNT1, B4GALT1, BCHE, BCL2, BIRC5, BMPR1A, BTRC, BUB1, C11ORF48,
C11orf58, CACNA1F, CACNA1S, CACNA2D1, CAD, CARD8, CCDC15, CCND2, CCNK, CD4, CDK10, CDK5R2, CDR2, CEP162, CHAC1, CHRNA6, CKLF, CLEC4E, COPZ1, COX7A2, CPSF1, CRISP1, CRISPLD2, DAG1, DALRD3,
DCAF17, DCP2, DEFB1, DENND2D, DFFB, DGCR11, DLAT, DLC1, DLG3, DLK2, DPEP2, DUSP8, DYM, DYNLT3, E2F2, EEF1A1, EIF3K, ENGASE, ERG28, EXTL3, EYA3, FAIM, FBXL12, FLRT1, GABRD,
GALR1, GDAP1, GGCT, GID4, GID8, GNA11, GNL3L, GORASP2, GPLD1, GPR19, GRM8, GTF3C3, GUK1, GUSBP11, H1-10, H2BC6, HAAO, HCAR3, HFE, HIKESHI, HMGN1, HNRNPUL1, HOXA5, HOXC4, HRH4,
HSP90AB1, HSPB1, ICE2, IFNA16, IGLL3P, IL19, IL1RAPL2, IL25, INPP4B, IPO7, IQSEC3, ISOC2, ITGB6, ITPR2, KCNA5, KCNAB2, KIAA1654, KIF14, KIR3DL1, KLF12, KMO, KMT2D, KRT19P2, KRTAP4-7, LCOR,
LGI2, LILRA1, LINC00588, LMTK1, LOC100134713, LOC644450, LOC730101, LOXL2, LRRC37A3, LRRC37BP1, LSG1, MAP2K1, MARCHF5, MARS1, MATN1, MDH2, MEX3D, MFAP1, MINDY2, MLLT10, MOCS3, MORF4L1, MPZL1, MRE11, MRPL33,
MTMR14, MYCNOS, MYL12A, NCOR2, NEUROD2, NF1, NFKB2, NIPSNAP2, NPAT, NPDC1, NPHS2, NPIPB3, NPY4R, NR3C1, NRAS, NRF1, OCLM, OGA, OIP5, ONECUT1, ORC3, OVOL2, P4HB, PABPN1, PASK,
PCDH12, PCDHA2, PDE4C, PEX7, PHF20, PIGC, PIK3R3, PIP4K2B, PKDREJ, PKNOX2, PLSCR4, PMCH, PNISR, PNMA2, PNN, POT1, PPARA, PPARD, PPFIBP2, PPIP5K1, PPP2R5D, PPP4C, PROZ, PRPF3, PRRC2B,
PTTG2, R3HDM4, RAD51, RALGAPA1, RALGAPB, RASL10A, RGS3, RGS7, RNF40, RPL19, RPL23A, RPL32, RPL41, RPL7, RPLP0, RPS10, RPS14, RPS15, RPS18, RPS20, RPS24, RPS4X, RPS6KA6, RPSA, RRAS,
RWDD2A, SAMD14, SARAF, SCAMP3, SCAND2P, SCN8A, SEC22A, SELPLG, SH2D3C, SHMT2, SIPA1L1, SLC19A4P, SLC1A7, SLC25A13, SLC25A22, SLC34A2, SMAD4, SMC1A, SMCP, SMIM8, SNRK, SNX3, SOCS2, ST8SIA3, STAM2,
STAT5B, STIMATE, STRN, STX2, SULT1C2, SUPT20H, SYP, TAC1, TACC1, TAF7, TAS2R4, TCF4, TDRD12, TIMELESS, TLCD3A, TLN1, TMEM43, TNN, TOP2B, TRBV10-2, TRGV5, TRIAP1, TRIM52, TRMT2B, TSC22D3,
TSPAN9, TTLL5, TUBB7P, U2SURP, UFD1, USP29, VPS13C, VWF, WDR45B, WDR76, WRNIP1, WTAP, WWC2, ZFR, ZIC1, ZKSCAN5, ZNF16, ZNF232, ZNF3, ZNF343, ZNF480, ZNF589, ZNF611, ZNF696, ZNF839

Down-regulated or lower (300):
SRC, TNNI2, HTR7, DLEC1, H2AC25, DDHD2, INTS7, HDDC2, SOX14, APC2, PHKG1, FBXL15, MAG, NEUROG2, HSPA1L, MRM3, GHSR, NSUN7, IGHA1, SYT5, CCDC121, MTNR1A, HNRNPK, SEMG2, PCDHA5,
KCNH4, TSSK1B, FSCN3, MAP1A, ZNF292, FAM215A, KRT37, FAABTP, SLC15A1, MC3R, MIOS, PCIF1, HNF4A, GRIP1, MS4A2, TULP1, PPEF2, PCYT1B, SLIT1, MTA2, CAPN11, CHIA, SHH, OR2F1, DBNDD1,
PPIEL, GFRA3, POLR2B, ABCF2, GEMIN8, GRIA3, ABHD6, CDK20, STX1A, ELOA2, UBTF, USF2, ERCC6L, BRF2, DYNC2LI1, ATP5F1C, C22orf31, SERPINB13, MARK3, RBMS2, RPL3L, CCDC134, ANGEL2, MYL11, OBSCN,
ZFHX4, LENEP, ACOT11, TTLL1, CACNB1, HMGCR, FKBP1B, ABTB2, UBXN4, FCN2, BMP8A, DNAAF8, HESX1, SCIN, SH3GL2, NEB, RPL13A, MUL1, SEMA4G, CNNM1, HOXB8, DUSP6, AZGP1P1, HGH1, PTPN22,
NUBP2, YPEL1, HS3ST3B1, CNGB3, CCDC40, SETMAR, ASRGL1, RXFP3, CCAR2, SEPHS1, RALGDS, FAM186A, FHL2, IER3, DTNB, RIPK2, EDAR, USP2, INTS14, TXNRD1, UROD, CNKSR2, SARDH, DLGAP1, PCSK1N,
LCAT, LIMK2, UBC, IGF2R, HPS1, TNNI3K, UBXN8, OR10C1, PAFAH2, FOXE3, PHLDA2, C9ORF38, ZNF205-AS1, MYO7B, SEC14L4, GRIK4, TTI2, MYL4, CTAGE11P, LLPH, SSNA1, DNAJB12, ADRA1A, DDB1, REL,
TMEM238L, FSHB, RANBP10, AANAT, SLC25A31, RDH8, PHAF1, WNT1, DCAF7, AGFG1, FAM149B1, OXT, SUCLG2, NAA80, CACNG1, EPB41L5, INPP5D, DDX52, OR3A2, PARM1, GATA1, CC2D1A, BAZ2B, TEX10, CEACAM7,
HTR4, OBSL1, ODF1, LDB3, UTP11, PRDM16, RAB11FIP5, THAP3, SLC52A1, SCNN1D, CNTLN, TAB1, RASSF8, AKAP3, HCRT, KDM1A, CYP2B6, HNF4G, GABPB1, FOXL1, DNAJB14, PROX1, BFSP2, LPCAT4, ZMYND10,
KCTD5, GPR132, RGS13, ST20, TRAK2, ABCC3, MUSK, TTF1, CA14, RAB40AL, NTN1, ABCC6, EIPR1, ZCCHC10, KRT84, OPRL1, FBXO40, NPBWR2, RNF8, TACR1, IPPK, MKRN3, DIAPH2, MYH4, HRC,
PLA2G3, DRD4, RUNX2, TTC22, BHMT2, PSMA3, PCCA, TFDP3, TSGA10, CRYGD, TAAR3P, MPL, TUBA4B, FBXO24, CDKL5, POU3F4, AMPD1, BORCS6, ZNF423, H6PD, PLXNB3, ZCWPW1, CAVIN1, ARMH3, AKAP4,
RND3, CTNS, MTSS2, SLC5A5, DSCAM, PPP1R7, ZNF576, PRCC, UNC93A, ERC2-IT1, PACC1, MVD, ACADS, COG7, SEMG1, CROCC, RYBP, TSSK2, SLC2A1, ZIC4, SPACA1, ETV3, GUCA2B, AKIRIN2-AS1, RBMY2FP,
TCEAL2, SAGE1, SAXO6, MON1B, SATB1, HDGF, PDE11A, KIR3DX1, ESRRB, CYBRD1, CRACDL, RPL23, FAIM2, POP1, SRY, TCTA, CDC20, ITIH5, COA3, AHCYL1, NAGLU, CACNA1E, CAMKMT, CLK3, MEAK7
